# MIR122_OE_GDS3470_573_human_Embryonic stem cells

Organism: Homo sapiens
Source: Harmonizome dataset GEO Signatures of Differentially Expressed Genes for Gene Perturbations
Set type: gene perturbation
Association: gene-gene associations by differential expression of gene A following perturbation of gene B
Measurement: gene expression by microarray

Increased expression (230):
POU5F1B, CIITA, POU5F1P3, SNX2, CEACAM21, CACNG2, VPS37C, SIDT1, MT1HL1, COCH, NOS1AP, TRIM15, UBP1, KLF3-AS1, RAP1GAP2, KIR3DL3, VDR, PLP1, APOBEC3B, PAIP2B, ZNHIT2, CTH, VSNL1, FGG, MT1X,
MT1F, APOA2, AFP, DCAF11, LRP8, UTF1, TRBC1, GRIA3, MT1E, SRF, ZMAT5, LENEP, RECQL, ACOT11, KITLG, UPK1B, ALPG, SLC22A3, MAP2K5, FXYD7, TNFRSF12A, TNFSF14, FOXA1, SIRT3, CCNA1,
ANG, CCDC71, GLS2, PYCARD, UXT, PMAIP1, FMO5, PIPOX, ATP4B, CDC16, VENTX, JARID2, PREP, CHST7, SBF1, TRPC6, RFX3, RABGAP1L, ACP5, TMPRSS5, NPY1R, MT1M, IFIH1, ETV4, NBAS,
POLR3G, B3GNT2, EPO, LTBP1, GNA14, DIAPH3, CAMKV, BST2, INSM1, CXCL10, MGC12488, CHRM3, FZD7, CXCR4, GPR176, EPPK1, YTHDC2, DAZL, KRI1, AGTR1, MGP, TACR3, GSTT2, HMGCS2, TRIM33,
PDP1, FGB, YJU2B, SLA, CREBZF, ADGRG2, DKK1, HOMER2, BDH1, EDAR, MT2A, ERAP1, GCNT1, GZMB, MRPL13, MT1H, DUSP4, OGT, KRT33A, EDEM3, SASH1, SIVA1, PRKG2, SNTG2, DNAJA4,
PLCB1, NLGN4X, IFNAR2, SYT5, KYAT3, GFPT2, GCLM, CLK2, ALDH1A1, PRKCQ, PRKAR2B, PLAA, LEPR, DNAJC10, VCX2, FSCN3, INTS12, VPS54, DEFA4, KLHDC2, FGF4, GDF3, HHEX, FA2H, ANKHD1,
POU5F1P4, R3HDM4, IFRD1, SIRT1, ZIC3, AGA, CNR1, TMEM158, MACO1, BCR, KIAA0586, RLBP1, SEPHS1, CHODL, KCNJ16, SLC17A4, VAC14, FZD5, NRBF2, VASH2, DBI, WDR11, NPTX2, CALB1, SMAD2,
SERINC5, FRAT2, DPEP3, IDO1, CFDP1, NANOG, NR2E1, F11R, CAPN1, TLCD3A, SLC1A2, LEFTY1, PIWIL1, NECAB2, ARHGAP17, PLAAT3, PTPRZ1, RGS2, MDM2, SPAG8, PDS5B, TTYH1, CLCC1, CYB561, NGFR,
DNMT3B, EIF3B, EIF3G, ALDH1A3, KHDC1L, ANXA5, MICB, LRIG1, EML3, CPT1A, CYP26A1, ARHGAP15, MMP1, DPP8, PNP, CCL25, IL24, MT1G, SALL1, UGT8, HBD, TGFA, UFC1, B9D2, SPATS2,
APOB, BMP4, WDHD1, CTNNA1, ACTN3

Decreased expression (245):
CYBB, GLIPR1, CDKN2B, P2RY6, THBD, RAB17, NADSYN1, LRRC32, TUBA3D, GATA6, SORBS2, TNC, CCDC102B, P2RX3, FAM114A1, TGFB2, ITGAV, TGFB1I1, ZNF507, CTNNBIP1, RARA, C5, KCNA10, RFTN1, CRH,
PTN, SLPI, RNF115, ADD3, POGLUT1, RAB31, LUC7L, PRSS12, PIK3R1, SRP19, ZBED2, ST3GAL5, BAZ1A, ADGRE2, DENND5B, GPC5, HOXA1, TMEM254, PLA2R1, TNMD, SYNPO, STMN2, REEP2, CERNA1, WWP2,
SMIM2, ZEB2, HSD3B1, FILIP1L, PCYT1B, ITGB6, KRT6B, CXCL1, MFAP5, SYNE3, HTRA1, STMN1, LMNB2, TSGA10, PIGF, IFI6, HAND1, RNF103, HNRNPH1, EGFL7, ADGRA2, GABRP, CMC4, MAP3K12, SHC3,
GDF10, P2RY1, MYL10, BLVRB, JUNB, MXRA5, OGFOD2, EP400, SLTM, ENPEP, BIN2, SLC35E3, TENM3, BCS1L, CDHR2, ITIH5, CGA, CRNKL1, SLC27A6, BNC1, ITGA1, TSPAN12, C1S, PCSK5, NDUFC2,
SPSB1, SCN2A, HTN3, COL15A1, IRF5, PIEZO2, NPPB, NBR1, PSTPIP2, TP53BP2, TCP10L3, DAAM1, MBNL3, KNL1, GLRA3, IGFBP7, GUCY1A1, SRP9, ARID1A, KRT14, THAP7, EMP2, EPN2, CACNA1H, SEMA5A,
LXN, ESYT1, PAK6, PIK3R2, SNAPC3, HSD17B2, SLC17A9, FUT8, COL6A3, MZT2B, DNAH7, RPS6, COL17A1, MAPK8IP2, MYOC, TRIL, PDZRN3, TUFM, PALMD, DNAH9, ARHGDIB, COL5A2, TSPAN6, OSBPL1A, IST1,
LMCD1, ESRP2, PRAMEF10, COL4A2, PLEKHJ1, PLAC8, CDH11, MTUS2, NNMT, LGSN, SNAI2, SULF1, PRSS23, EPAS1, VTCN1, TJAP1, H3C2, CRIP2, LRRC37BP1, JAG2, ANTKMT, CTAGE1, POGZ, SLC16A4, FAT4,
FOLH1, MCTP1, CRYBA4, CST6, IGFALS, MEGF6, DIRAS2, TBX3, CXCL6, COL5A1, PDGFRB, MSMB, GDPD5, RGS13, MMP2, MEP1B, RIN2, HSPB8, PPP1R15A, CLIC3, S100P, ROS1, SLCO2A1, ARID5B, STS,
SLN, HTR1E, ANKRD1, NPIPA1, TGM2, DDB1, PMP22, CHORDC1, CAPN6, OPTN, OLFML2B, KCNC3, DCAF6, SLAMF8, ATP10D, MEIS1, TIMM13, TMEM156, SCAPER, NDUFA8, SF3B2, DKK2, PDAP1, ADRA1D, SARS1,
AAK1, PLSCR4, EPB41L3, ANKS1A, FNDC4, ME3, AKAP17A, CNTN6, AQP1, JPH2, HAS1, TLN1, CDH10, MS4A6A, NCLN, COL3A1, POLL, LUM, TGFBI, FGD1

Study: GDS3470
Link: http://www.ncbi.nlm.nih.gov/geo/query/acc.cgi?acc=GDS3470
